Organism: Mus musculus
Source: Enrichr library RNAseq Automatic GEO Signatures Mouse
Set type: genes differentially expressed between conditions of a GEO RNA-seq study

Up-regulated or higher (250):
Igf2r, H2-Q10, Klf3, Smad3, Prf1, Sla, Dock5, Cdc42ep3, Klf6, Septin11, Slc4a7, AIM1, Klra9, Adora2a, Nbeal2, Cobll1, Plec, Cyth4, Ywhaq, Gzmk, Eomes, Gsap, Arhgap25, Gzmb, Serinc3,
Slamf7, Il2rb, Flna, Sh2d2a, Ccdc50, D16Ertd472e, Smap1, Reep5, Zbtb38, Armc7, Atxn1, Nabp1, Slc25a24, Nptn, Rbl2, L1cam, Xylt1, Nucb1, Klrg1, Rnf216, Nipal3, Hs3st3b1, Tef, Dennd4c, Bltp3b,
Ccdc88c, Ctsd, Fyn, Ptpn13, Tbx21, Niban1, Apbb1ip, Klrk1, S100a10, N4bp1, Cd44, Zmiz1, Laptm5, Syne3, Srgn, Gna15, Cyba, Ern1, Iqgap1, Cx3cr1, Rap1b, Gzma, Trip4, Calm2, Ifng,
Itga4, Hsp90b1, Serpinb9, Ccr5, Slc9a9, Slc20a1, Nkg7, Map7d1, H2-Q7, Rgs3, Runx3, Ptpn4, Ehbp1l1, S1pr5, Fam204a, Itgb2, Slco3a1, Prag1, Slc2a3, Anxa6, Plekho2, Nrp1, Ifngr1, Pim1, Abcb1a,
Kcnj8, Tmsb4x, Bhlhe40, Il18rap, Hip1, Hmgb2, Bicral, Cd82, Atp2b1, Runx2, Capn2, Entpd1, Fcgr2b, Ifitm10, Runx1, Notch2, Osbpl3, Crot, Eea1, B4galt5, Ybx3, Mapre2, Fasl, Itgal, Prkx,
Macir, Lamc1, Pxylp1, Antxr2, Ptpre, Raph1, Anxa2, Golim4, Ly6c2, Ccr2, H1f4, Lpin1, Mdfic, Usp48, Ctsa, Id2, Pogk, Fryl, Selplg, Myo1f, Lgals1, Atp2b4, Sytl3, Gnptab, Itga1,
Klre1, Plek, Ncald, Stat4, Ahnak, Atf6, F2r, Tgoln1, St3gal6, Zeb2, Ms4a4b, Gvin-ps2, Rap1gap2, Apobr, H2-D1, Acot7, Itgb1, Samd3, Ccnd3, Lats2, Pik3ap1, Nfatc3, Ubash3b, Gvin2, Naip2,
Snx10, Rab8b, Ccl5, Nsmaf, Sema4a, Rrbp1, Arap2, Rora, Arhgap26, As3mt, Tnfrsf1b, Akna, Iqgap2, Zfhx2, Dennd4a, Ikzf3, Il10ra, Efhd2, Fbxw7, Hopx, Arhgef3, Klrd1, Ssh1, Il18r1, Spn,
Myo18a, Rab11fip4, Klrc2, Vopp1, Stard10, Spata13, H1f3, Ttc39b, Sytl2, Lfng, Pfkp, Chsy1, Rap2a, Zyx, Dmrta1, Slc9a7, Endod1, Ctla2a, Prr13, Klrc1, Aplp2, Hid1, Nhsl2, Ptprj, Baiap3,
Prdm1, Peak1, Diaph1, Ppp1r9b, Gprin3, Il2ra, S100a4, Dusp5, Pea15a, Arsb, Man2a1, H2az1, Dennd5a, Vim, Cd48, Nod1, Cyria, Picalm, Adgre5, Atp8b4, Sgk1, Mylip, Nfic, Inpp5d, Ppp1r12a

Down-regulated or lower (250):
Ablim1, Ccr9, Actn1, Add3, Aff3, Akap13, Als2cl, Art2b, Bach2, Bicdl1, Cbl, Ccdc107, Ccr7, Cd27, Cd2ap, Cd55, Chd4, Chst15, Cotl1, Cox7a2l, Dapl1, Dgka, Dph5, Dpp4, Dusp10,
Eef1a1, Eef1b2, Eef1g, Eef2, Ehd1, Eif3e, Eif4a1, Eif4b, Ephx1, Etv3, Evl, Fam169b, Fam78a, Filip1l, Foxo1, Gart, Gm10275, Gm12895, Gm12896, Gm15500, Gm7536, Gm9843, Gramd1a, Grk6, Gtf2i,
Hnrnpa1, Hspa9, Ifi208, Ift80, Igfbp4, Ighm, Ikbke, Il4ra, Il6ra, Il6st, Impdh2, Inpp4b, Insr, Ipcef1, Itga6, Itgae, Kbtbd11, Kcna2, Klf13, Lars2, Lef1, Limd2, Ltb, Ly6e, Ly75,
Map4k4, Mdn1, Mettl9, mt-Co1, mt-Co3, mt-Cytb, mt-Nd2, mt-Nd4, mt-Nd5, Mybbp1a, Myh9, N4bp2, Naca, Nap1l1, Ncf1, Myc, Npc2, Npm1, Nsa2, Nsg2, Nucleolin, Pacsin1, Patj, Pde3b, Pdk1,
Pecam1, Peli1, Pik3ip1, Pip4k2a, Prrc2c, Psme1, Rab3ip, Rack1, Rapgef4, Rapgef6, Rassf2, Rbm38, Rere, Retreg1, Rflnb, Rgcc, Rgs10, Rhoh, Rnf144a, Rnf213, RP23-402O17.1, RP24-560O24.2, Rpl10, Rpl10a, Rpl11,
Rpl12, Rpl13, Rpl13a, Rpl14, Rpl15, Rpl17, Rpl17-ps8, Rpl18, Rpl18a, Rpl19, Rpl21, Rpl22, Rpl22l1, Rpl23, Rpl23a, Rpl24, Rpl26, Rpl27a, Rpl28, Rpl28-ps1, Rpl29, Rpl3, Rpl30, Rpl31, Rpl31-ps8,
Rpl32, Rpl34, Rpl35, Rpl35a, Rpl36, Rpl36a, Rpl37, Rpl37a, Rpl38, Rpl39, Rpl4, Rpl41, Rpl5, Rpl6, Rpl7, Rpl7a, Rpl8, Rpl9, Rplp0, Rplp1, Rplp2, Rps10, Rps11, Rps12-ps3, Rps13,
Rps14, Rps15, Rps15a, Rps16, Rps17, Rps18, Rps19, Rps2, Rps20, Rps21, Rps23, Rps23-ps1, Rps24, Rps25, Rps26, Rps27, Rps27a, Rps27rt, Rps28, Rps29, Rps3, Rps3a1, Rps4x, Rps5, Rps6,
Rps6-ps4, Rps7, Rps8, Rps9, Rpsa, Saraf, Satb1, Scml4, Selenop, Sell, Sesn1, Sesn3, Setx, Sh3bp5, Shisa5, Sipa1l1, Slamf6, Slc43a2, Slc6a19, Smc4, Sptbn1, Add1, Srebf2, St8sia1, Stt3b,
Tanc1, Tcf20, Tcf7, Tdrp, Tent5a, Tent5c, Tet3, Tgfbr3, Tgtp1, Timp2, Tnfsf8, Top2b, Tpt1, Tpt1-ps3, Treml2, Trib2, Trim56, Tsr1, Ttc28, Ttc3, Tubb5, Uba52rt, Uba52, Usp28, Vipr1

Set: Klrg1 Memory Combine Short-Lived GSE152841 3
Study: GSE152841
